Gene set: BRD-K32854531
Species: Homo sapiens
Database: Harmonizome dataset LINCS L1000 CMAP Chemical Perturbation Consensus Signatures
Set type: small molecule perturbation
Association: gene-small molecule associations by differential expression of gene following small molecule perturbation
Measurement: gene expression by L1000 assay

Increased expression (51):
- MRC2 (mannose receptor C-type 2)
- HEG1 (heart development protein with EGF like domains 1)
- TSPAN14 (tetraspanin 14)
- ALS2CL (ALS2 C-terminal like)
- PTK7 (protein tyrosine kinase 7 (inactive))
- SEC14L1 (SEC14 like lipid binding 1)
- CARM1 (coactivator associated arginine methyltransferase 1)
- CNKSR1 (connector enhancer of kinase suppressor of Ras 1)
- SHOX (SHOX homeobox)
- MGAT3 (beta-1,4-mannosyl-glycoprotein 4-beta-N-acetylglucosaminyltransferase)
- TANC2 (tetratricopeptide repeat, ankyrin repeat and coiled-coil containing 2)
- SPTAN1 (spectrin alpha, non-erythrocytic 1)
- FHL3 (four and a half LIM domains 3)
- NFATC3 (nuclear factor of activated T cells 3)
- TCF4 (transcription factor 4)
- BTBD18 (BTB domain containing 18)
- DCLRE1C (DNA cross-link repair 1C)
- LRP1 (LDL receptor related protein 1)
- ZNF587 (zinc finger protein 587)
- COLQ (collagen like tail subunit of asymmetric acetylcholinesterase)
- SOX12 (SRY-box transcription factor 12)
- PTGER1 (prostaglandin E receptor 1)
- CFTR (CF transmembrane conductance regulator)
- NPPA (natriuretic peptide A)
- MAN2B1 (mannosidase alpha class 2B member 1)
- ITGA10 (integrin subunit alpha 10)
- HNF1B (HNF1 homeobox B)
- SLC6A6 (solute carrier family 6 member 6)
- SEMA3C (semaphorin 3C)
- S100A3 (S100 calcium binding protein A3)
- R3HDM1 (R3H domain containing 1)
- ZNF358 (zinc finger protein 358)
- INF2 (inverted formin 2)
- GRK6 (G protein-coupled receptor kinase 6)
- STARD7 (StAR related lipid transfer domain containing 7)
- OLA1 (Obg like ATPase 1)
- AGRN (agrin)
- FOSL2 (FOS like 2, AP-1 transcription factor subunit)
- PPM1G (protein phosphatase, Mg2+/Mn2+ dependent 1G)
- SPINT1 (serine peptidase inhibitor, Kunitz type 1)
- CREB3L1 (cAMP responsive element binding protein 3 like 1)
- BORCS6 (BLOC-1 related complex subunit 6)
- GLS (glutaminase)
- PDGFB (platelet derived growth factor subunit B)
- RUFY2 (RUN and FYVE domain containing 2)
- PLXNB1 (plexin B1)
- LAMA3 (laminin subunit alpha 3)
- HOOK2 (hook microtubule tethering protein 2)
- PCDHGA10 (protocadherin gamma subfamily A, 10)
- UBAP2L (ubiquitin associated protein 2 like)
- BGN (biglycan)

Decreased expression (44):
VPS28, MTRF1, C10orf88, PARP8, POLR2C, CYP7A1, PLEKHA8P1, BTBD8, XPO4, CDADC1, MAP2K4, CEP162, SSUH2, OSTM1, ZCCHC4, NAP1L2, HINFP, SPAM1, SNX10, SEC61B, SMPDL3A, RPAIN, BLTP3B, TRHDE, MTHFD2L,
DAP3, TRIP4, PGAM1, GPR63, ICE2, SLC7A9, NCF4, CENPQ, ATP6V1E1, ZBTB10, KRT10, UGT2A3, TBCE, KLRB1, PTGDR2, TMEM267, RAD52, PHOX2A, PLBD1
